Organism: Homo sapiens
Source: Harmonizome dataset CMAP Signatures of Differentially Expressed Genes for Small Molecules
Set type: small molecule perturbation
Association: gene-small molecule associations by differential expression of gene following small molecule perturbation
Measurement: gene expression by microarray

Increased expression (100):
- KLHL7 (kelch like family member 7)
- ATP1B1 (ATPase Na+/K+ transporting subunit beta 1)
- LILRB3 (leukocyte immunoglobulin like receptor B3)
- MTMR12 (myotubularin related protein 12)
- FOSL2 (FOS like 2, AP-1 transcription factor subunit)
- GTF3C2 (general transcription factor IIIC subunit 2)
- SEC24D (SEC24 homolog D, COPII component)
- API5 (apoptosis inhibitor 5)
- ACACA (acetyl-CoA carboxylase alpha)
- NQO1 (NAD(P)H quinone dehydrogenase 1)
- SENP6 (SUMO specific peptidase 6)
- IDS (iduronate 2-sulfatase)
- PSMD11 (proteasome 26S subunit, non-ATPase 11)
- PRKCA (protein kinase C alpha)
- GPATCH2L (G-patch domain containing 2 like)
- NRP2 (neuropilin 2)
- IL1RAP (interleukin 1 receptor accessory protein)
- GRB10 (growth factor receptor bound protein 10)
- CYRIA (CYFIP related Rac1 interactor A)
- ENTPD7 (ectonucleoside triphosphate diphosphohydrolase 7)
- SCN10A (sodium voltage-gated channel alpha subunit 10)
- ZZEF1 (zinc finger ZZ-type and EF-hand domain containing 1)
- USP5 (ubiquitin specific peptidase 5)
- EFNA4 (ephrin A4)
- DIDO1 (death inducer-obliterator 1)
- EYA3 (EYA transcriptional coactivator and phosphatase 3)
- GCLM (glutamate-cysteine ligase modifier subunit)
- KLHL20 (kelch like family member 20)
- RC3H2 (ring finger and CCCH-type domains 2)
- RIT1 (Ras like without CAAX 1)
- SCD (stearoyl-CoA desaturase)
- TMEM212 (transmembrane protein 212)
- FLOT1 (flotillin 1)
- GNRH1 (gonadotropin releasing hormone 1)
- SLC6A6 (solute carrier family 6 member 6)
- SOCS7 (suppressor of cytokine signaling 7)
- NFATC1 (nuclear factor of activated T cells 1)
- DNAJB1 (DnaJ heat shock protein family (Hsp40) member B1)
- NRP1 (neuropilin 1)
- H2AC18 (H2A clustered histone 18)
- ULBP2 (UL16 binding protein 2)
- RUNX1 (RUNX family transcription factor 1)
- KLHL36 (kelch like family member 36)
- CCL27 (C-C motif chemokine ligand 27)
- OXCT2 (3-oxoacid CoA-transferase 2)
- PDS5A (PDS5 cohesin associated factor A)
- SETDB1 (SET domain bifurcated histone lysine methyltransferase 1)
- ACP3 (acid phosphatase 3)
- MIR22HG (MIR22 host gene)
- SLC35F5 (solute carrier family 35 member F5)
- DLEU2 (deleted in lymphocytic leukemia 2)
- BRF1 (BRF1 general transcription factor IIIB subunit)
- ANKHD1 (ankyrin repeat and KH domain containing 1)
- NUP160 (nucleoporin 160)
- CCN3 (cellular communication network factor 3)
- CHRNA2 (cholinergic receptor nicotinic alpha 2 subunit)
- KLF3 (KLF transcription factor 3)
- CHML (CHM like Rab escort protein)
- EDRF1 (erythroid differentiation regulatory factor 1)
- YKT6 (YKT6 vesicular SNARE protein)
- AREG (amphiregulin)
- WDR33 (WD repeat domain 33)
- WDR59 (WD repeat domain 59)
- PDE4DIP (phosphodiesterase 4D interacting protein)
- ACVR1B (activin A receptor type 1B)
- FRY (FRY microtubule binding protein)
- CCND2 (cyclin D2)
- ABL2 (ABL proto-oncogene 2, non-receptor tyrosine kinase)
- FABP3 (fatty acid binding protein 3)
- BRF2 (BRF2 general transcription factor IIIB subunit)
- MRTFA (myocardin related transcription factor A)
- GTPBP1 (GTP binding protein 1)
- MYB (MYB proto-oncogene, transcription factor)
- GCFC2 (GC-rich sequence DNA-binding factor 2)
- GFOD2 (Gfo/Idh/MocA-like oxidoreductase domain containing 2)
- NUP98 (nucleoporin 98 and 96 precursor)
- ZNF235 (zinc finger protein 235)
- FUT6 (fucosyltransferase 6)
- PCIF1 (phosphorylated CTD interacting factor 1)
- UBE3B (ubiquitin protein ligase E3B)
- SORT1 (sortilin 1)
- SON (SON DNA and RNA binding protein)
- RBM34 (RNA binding motif protein 34)
- HMOX1 (heme oxygenase 1)
- PPP4R3B (protein phosphatase 4 regulatory subunit 3B)
- PDK3 (pyruvate dehydrogenase kinase 3)
- CTTN (cortactin)
- LTBP1 (latent transforming growth factor beta binding protein 1)
- ATP2B4 (ATPase plasma membrane Ca2+ transporting 4)
- HSPA2 (heat shock protein family A (Hsp70) member 2)
- ZC3HAV1 (zinc finger CCCH-type containing, antiviral 1)
- BAG3 (BAG cochaperone 3)
- CAMSAP1 (calmodulin regulated spectrin associated protein 1)
- RASGRP2 (RAS guanyl releasing protein 2)
- HUS1 (HUS1 checkpoint clamp component)
- SLC5A2 (solute carrier family 5 member 2)
- NSD3 (nuclear receptor binding SET domain protein 3)
- HSPH1 (heat shock protein family H (Hsp110) member 1)
- GPR107 (G protein-coupled receptor 107)
- ASAH1 (N-acylsphingosine amidohydrolase 1)

Decreased expression (99):
HIP1, FADS2, ERMAP, MTHFD2L, TERT, IMPA2, NPIPB3, MOCOS, SYK, PTER, CLTCL1, SLC9A8, OGDH, UQCC1, RPAP2, ZNF862, MORC2, SYNE3, DET1, TRIM9, SRD5A3, ANKRD10, NTSR1, NFE2, MPI,
OSGEPL1, P2RX1, LTB4R, WWC3, LTB, MBD5, PMS1, ALDH2, PPP3CB, CSTF3, TFCP2, PKD2, IPCEF1, IRF2, DGLUCY, BBS1, CD1D, TMEM156, LOC157562, SAPCD1, OSBPL1A, KATNIP, RPRD1A, RFPL1S, ZBED8,
PIGG, TCFL5, CTSK, NT5E, TPCN1, RAD51D, CX3CR1, TMEM120B, XYLT1, TERF2, RHBDF2, PTH2R, CFAP44, PDE6D, CEP68, CBX5, SH3YL1, PLAGL1, PUDP, PCYOX1L, PPP1R10, DEPTOR, C1QTNF3, TASOR, OPN3,
LINC00339, TUBGCP3, BACE1, P2RX7, SLC25A23, SLC38A10, ASRGL1, ANKRD46, CEL, DENND2D, PTPRE, GOLGA3, ZXDC, KRCC1, ANKRD36B, CARD8, KMT5B, HDAC4, LRRK1, NDE1, ZHX2, MCM3AP-AS1, DCAF10, THBS3

Set: thiostrepton-2462
